# CPC002 HCC515 6H-vincristine sulfate-10.0

Organism: Homo sapiens
Source: Enrichr library LINCS L1000 Chem Pert
Set type: genes differentially expressed after treatment with a drug or compound
Resource: https://clue.io/

Up-regulated or higher (53):
- ABCC6 (ATP binding cassette subfamily C member 6)
- ACTB (actin beta)
- ACTG1 (actin gamma 1)
- ALDH6A1 (aldehyde dehydrogenase 6 family member A1)
- APOB (apolipoprotein B)
- CALU (calumenin)
- CASP10 (caspase 10)
- CCT8L2 (chaperonin containing TCP1 subunit 8 like 2)
- CCZ1 (CCZ1 vacuolar protein trafficking and biogenesis associated)
- CD33 (CD33 molecule)
- CGGBP1 (CGG triplet repeat binding protein 1)
- CHRNG (cholinergic receptor nicotinic gamma subunit)
- COPZ2 (coat protein complex I subunit zeta 2)
- COQ8A (coenzyme Q8A)
- CPS1 (carbamoyl-phosphate synthase 1)
- CYP2A7 (cytochrome P450 family 2 subfamily A member 7)
- DSP (desmoplakin)
- DYNLT1 (dynein light chain Tctex-type 1)
- EEF1D (eukaryotic translation elongation factor 1 delta)
- EHD3 (EH domain containing 3)
- ELK4 (ETS transcription factor ELK4)
- EPS8 (EGFR pathway substrate 8, signaling adaptor)
- ERAP1 (endoplasmic reticulum aminopeptidase 1)
- FOXF1 (forkhead box F1)
- FOXG1 (forkhead box G1)
- FRS2 (fibroblast growth factor receptor substrate 2)
- G6PC2 (glucose-6-phosphatase catalytic subunit 2)
- GADD45B (growth arrest and DNA damage inducible beta)
- GCAT (glycine C-acetyltransferase)
- GLP1R (glucagon like peptide 1 receptor)
- GRN (granulin precursor)
- HBS1L (HBS1 like translational GTPase)
- HEBP1 (heme binding protein 1)
- HNF4A (hepatocyte nuclear factor 4 alpha)
- HNRNPH2 (heterogeneous nuclear ribonucleoprotein H2)
- HOMER2 (homer scaffold protein 2)
- ITGB3 (integrin subunit beta 3)
- NPBWR2 (neuropeptides B and W receptor 2)
- NR2F6 (nuclear receptor subfamily 2 group F member 6)
- NUDT7 (nudix hydrolase 7)
- OXA1L (OXA1L mitochondrial inner membrane insertase)
- PEX1 (peroxisomal biogenesis factor 1)
- PLEKHH3 (pleckstrin homology, MyTH4 and FERM domain containing H3)
- PMP22 (peripheral myelin protein 22)
- PMPCA (peptidase, mitochondrial processing subunit alpha)
- PNLIPRP2 (pancreatic lipase related protein 2 (gene/pseudogene))
- RADX (RPA1 related single stranded DNA binding protein, X-linked)
- RARB (retinoic acid receptor beta)
- RSU1 (Ras suppressor protein 1)
- ST3GAL6 (ST3 beta-galactoside alpha-2,3-sialyltransferase 6)
- TMCO1 (transmembrane and coiled-coil domains 1)
- TRIM13 (tripartite motif containing 13)
- UTP25 (UTP25 small subunit processome component)

Down-regulated or lower (53):
- APMAP (adipocyte plasma membrane associated protein)
- DTNB (dystrobrevin beta)
- KIR2DS2 (killer cell immunoglobulin like receptor, two Ig domains and short cytoplasmic tail 2)
- ADAM3A (ADAM metallopeptidase domain 3A (pseudogene))
- NR2E3 (nuclear receptor subfamily 2 group E member 3)
- GFRA3 (GDNF family receptor alpha 3)
- KERA (keratocan)
- KCNK5 (potassium two pore domain channel subfamily K member 5)
- CHML (CHM like Rab escort protein)
- ATP2A3 (ATPase sarcoplasmic/endoplasmic reticulum Ca2+ transporting 3)
- SHTN1 (shootin 1)
- POU3F2 (POU class 3 homeobox 2)
- MYCBP2 (MYC binding protein 2)
- DNAJB4 (DnaJ heat shock protein family (Hsp40) member B4)
- DFFB (DNA fragmentation factor subunit beta)
- PTPRC (protein tyrosine phosphatase receptor type C)
- COPS7B (COP9 signalosome subunit 7B)
- MPP3 (MAGUK p55 scaffold protein 3)
- MARS1 (methionyl-tRNA synthetase 1)
- PTPRJ (protein tyrosine phosphatase receptor type J)
- CDC14B (cell division cycle 14B)
- NEU2 (neuraminidase 2)
- LOX (lysyl oxidase)
- COPS8 (COP9 signalosome subunit 8)
- ENPP1 (ectonucleotide pyrophosphatase/phosphodiesterase 1)
- CAPN9 (calpain 9)
- KCNN4 (potassium calcium-activated channel subfamily N member 4)
- GAPDH (glyceraldehyde-3-phosphate dehydrogenase)
- KNG1 (kininogen 1)
- DKFZP434A062 (uncharacterized LOC26102)
- GFAP (glial fibrillary acidic protein)
- NR0B2 (nuclear receptor subfamily 0 group B member 2)
- PPIB (peptidylprolyl isomerase B)
- PPP1R12B (protein phosphatase 1 regulatory subunit 12B)
- ITGB5 (integrin subunit beta 5)
- CLSTN1 (calsyntenin 1)
- DDX31 (DEAD-box helicase 31)
- BRD3OS (BRD3 opposite strand)
- DECR2 (2,4-dienoyl-CoA reductase 2)
- PPP2R5D (protein phosphatase 2 regulatory subunit B'delta)
- PPIC (peptidylprolyl isomerase C)
- AOX1 (aldehyde oxidase 1)
- CCNC (cyclin C)
- CDK7 (cyclin dependent kinase 7)
- PIH1D1 (PIH1 domain containing 1)
- KAZN (kazrin, periplakin interacting protein)
- PPP1R13L (protein phosphatase 1 regulatory subunit 13 like)
- ARSD (arylsulfatase D)
- DPYSL4 (dihydropyrimidinase like 4)
- NR0B1 (nuclear receptor subfamily 0 group B member 1)
- PVR (PVR cell adhesion molecule)
- TOX4 (TOX high mobility group box family member 4)
- KIF17 (kinesin family member 17)
